LJP005 HEPG2 24H-withaferin-a-3.33
Homo sapiens, Enrichr library LINCS L1000 Chem Pert

Set type: genes differentially expressed after treatment with a drug or compound
Resource: https://clue.io/

Up-regulated or higher (185):
AAK1, ABHD4, ABHD5, ADAM28, ADM, AIM2, AKAP13, AKR1B10, AKR1C1, AKR1C2, ANKRD12, ANXA1, AP1G1, ATF3, ATP1B1, ATP6V1G1, BBX, BCL6, BRD2, BRD4, CA1, CCL19, CCL5, CCN1, CD163,
CD55, CD59, CD9, CEACAM6, CFD, CLEC2B, CRABP1, CSRP2, CST7, CTSL, CXCL13, CXCL14, CXCL8, CXCR4, CYLD, CYP1A1, DDIT3, DDIT4, DEFA4, DNAJB1, DNAJB4, DUSP1, EGR1, ELL2, EMC3,
F2RL1, FHL2, FOS, FOSL1, FOXO1, FOXO3, GABARAPL1, GADD45A, GADD45B, GEM, GFPT1, GLUL, GPRC5A, GRB10, GULP1, GUSBP11, H1-2, H2BC12, H2BC12L, H2BC4, HBD, HECA, HMOX1, HNRNPD, HSPA1A,
HSPA6, HSPB1, HSPB8, HSPH1, ID2, IDS, IFRD1, IGHM, IGKV1-5, IL6R, IL7R, ISG20, IST1, JUN, KDM3A, KLF10, KLF4, KLF9, KLHL21, KLHL24, LBH, LCN2, LGMN, LTF, LYZ,
MAFB, MAFF, MAFG, MALT1, MAP1B, MAP1LC3B, MBP, MCL1, MCOLN1, MIR22HG, MKRN1, MS4A1, MSX1, MT1E, MT1G, MT1M, MXI1, NELL2, NFIL3, NPC1, NQO1, NUP58, OGA, OSBPL1A, OSER1,
P4HA2, PALLD, PLAUR, PMP22, POU2AF1, PPP1R15A, PPP1R2, PRKAR2B, PSME4, RANBP2, RGS2, RIOK3, RIT1, RLF, RND3, RNF10, RNF114, RNMT, RRAGC, RRAGD, RSRP1, RUNX3, RYBP, SAT1, SCGB1A1,
SCGB2A1, SCGB2A2, SERTAD2, SFN, SGK1, SLC20A1, SLC25A36, SLC39A8, SLC7A11, SMAD3, SMIM7, SNAI2, SPTLC2, SQSTM1, STK17A, STOM, STX3, TENT5C, TFPI, TIPARP, TM4SF1, TRBC1, TSC22D3, TSPAN13, TUFT1,
TXN, TXNL4B, TXNRD1, UBXN7, UGCG, VWA5A, YPEL5, ZBTB10, ZDHHC7, ZFAND5

Down-regulated or lower (115):
MRPS33, CCND2, TRAP1, IFI44L, CFB, DDB2, STOML2, TIMM9, SERPINE2, MRPS7, HNMT, DMAC2L, APEX1, CDKN2C, CNN3, NEK2, MTHFD1, EIF5A, TMED10, ADD3, LGR5, EDNRA, VCAN, THY1, NSL1,
MELK, NNT, ZWINT, MRPS16, EIF2S3, ABAT, SLC37A4, NPY1R, PNMA2, RUVBL1, NREP, MGAT2, ALOX5, GRIA2, NID1, COL3A1, KANK1, AGT, DLGAP5, GJA1, LUM, NDUFA7, CBR4, TRIM14, ERBB3,
SIGMAR1, GINS1, ACOX2, IPO4, ATP5MC1, MRPL12, NPY, SULF1, CDKN3, GTF3A, FABP1, PTP4A3, PDHB, IMPDH2, DNPH1, TMPO, MRPL15, TRIB3, SKIC8, CENPA, RNASEH2A, ARHGDIB, CDK1, NR2F2, GLDC,
SKP2, HMGCS2, TNS3, SRSF7, RRM2, OAS1, COA3, SERPINA6, SUCLG2, DKK3, MANSC1, GATM, MTCH2, MAD2L1, ICAM2, PBK, DNAJA3, ATP5ME, SORL1, DHRS1, CARHSP1, SERPINA1, CCL20, ST6GAL1, CEP55,
LAMB1, SPON1, SPARC, HMMR, CP, FOCAD, TOP2A, TYMS, CA12, KIF20A, B3GNT1, ATP5MC2, NDUFS7, CCNA2, PPP3CB
